Organism: Rattus norvegicus
Source: Enrichr library TG GATES 2020
Set type: genes differentially expressed in rat or human cells and tissues after a compound
Resource: https://toxico.nibiohn.go.jp/english/

Genes (67):
Abcd3 Abcg5 Abcg8 Acmsd Aqp7 Arpc4 Aspa Tat Atosa Bcl2l11 C11h21orf91 Ccnl2 Chn2 Clec14a Coq10b Crem Dapk1 Dio1 Edem1 Eif4ebp3 Fads2 Fmo3 Foxa3 Golm1 Got1
Hps4 Hs2st1 Hycc2 Igfbp1 Il1rn Irf2bp2 Irs2 Klf11 Klf15 LOC102546992 Lss Ltbp4 Mapkapk2 Mcm10 Mtmr7 Nampt Nceh1 Pcsk9 Pira2 Pkp2 Pla2g12a Pptc7 Rapgef4 Retreg1 Sds
Sdsl Sephs2 Sesn2 Setd5 Slc22a23 Slc25a15 Slc25a25 Slc34a2 Slc38a2 Spice1 Tent5a Tmem38b Tuba4a Tubb2a Wfdc21 Wsb1 Xiap

Gene set: 3hr metformin
